Organism: Homo sapiens
Source: Harmonizome dataset NIBR DRUG-seq U2OS MoA Box Gene Expression Profiles
Set type: drug perturbation
Association: gene-drug perturbation associations by differential expression of gene following drug perturbation
Measurement: gene expression by RNA-seq

Increased expression (1):
EGR4

Set: BD-90-SE75_0.1uM
Dose=0.1uM, Rilmenidine, Imidazoline I1 Receptor Agonists targeting NISCH (Novartis, 68712)
Link: https://pubchem.ncbi.nlm.nih.gov/compound/68712
